Organism: Homo sapiens
Source: Enrichr library LINCS L1000 Chem Pert
Set type: genes differentially expressed after treatment with a drug or compound
Resource: https://clue.io/

Up-regulated or higher (38):
- VIPAS39 (VPS33B interacting protein, apical-basolateral polarity regulator, spe-39 homolog)
- ARFRP1 (ARF related protein 1)
- CXCR3 (C-X-C motif chemokine receptor 3)
- FUBP1 (far upstream element binding protein 1)
- ABCC6 (ATP binding cassette subfamily C member 6)
- CSNK2A1 (casein kinase 2 alpha 1)
- GTPBP4 (GTP binding protein 4)
- BTF3 (basic transcription factor 3)
- DSG2 (desmoglein 2)
- GNG5 (G protein subunit gamma 5)
- MNAT1 (MNAT1 component of CDK activating kinase)
- CTAG2 (cancer/testis antigen 2)
- GUCY1B1 (guanylate cyclase 1 soluble subunit beta 1)
- CGREF1 (cell growth regulator with EF-hand domain 1)
- CCNH (cyclin H)
- ESR1 (estrogen receptor 1)
- TMCO1 (transmembrane and coiled-coil domains 1)
- CLCN7 (Cl-/H+ antiporter 7)
- NPRL3 (NPR3 like, GATOR1 complex subunit)
- BLOC1S1 (biogenesis of lysosomal organelles complex 1 subunit 1)
- FUT9 (fucosyltransferase 9)
- ANXA2P1 (annexin A2 pseudogene 1)
- EHMT1 (euchromatic histone lysine methyltransferase 1)
- TM4SF1 (transmembrane 4 L six family member 1)
- IL16 (interleukin 16)
- GYG2 (glycogenin 2)
- GUCY1B2 (guanylate cyclase 1 soluble subunit beta 2 (pseudogene))
- IPO9 (importin 9)
- BMAL1 (basic helix-loop-helix ARNT like 1)
- CCL5 (C-C motif chemokine ligand 5)
- BLNK (B cell linker)
- AMZ2 (archaelysin family metallopeptidase 2)
- ANO10 (anoctamin 10)
- LHCGR (luteinizing hormone/choriogonadotropin receptor)
- DENR (density regulated re-initiation and release factor)
- HTR3A (5-hydroxytryptamine receptor 3A)
- CTF1 (cardiotrophin 1)
- GABBR2 (gamma-aminobutyric acid type B receptor subunit 2)

Down-regulated or lower (22):
- ATP2A3 (ATPase sarcoplasmic/endoplasmic reticulum Ca2+ transporting 3)
- BTBD7 (BTB domain containing 7)
- ZWILCH (zwilch kinetochore protein)
- TMEM109 (transmembrane protein 109)
- DTNB (dystrobrevin beta)
- ZWINT (ZW10 interacting kinetochore protein)
- ERAP1 (endoplasmic reticulum aminopeptidase 1)
- ZSCAN18 (zinc finger and SCAN domain containing 18)
- P2RY14 (purinergic receptor P2Y14)
- NAV2 (neuron navigator 2)
- PPP2R3C (protein phosphatase 2 regulatory subunit B''gamma)
- RBCK1 (RANBP2-type and C3HC4-type zinc finger containing 1)
- WWC2 (WW and C2 domain containing 2)
- P2RY2 (purinergic receptor P2Y2)
- KXD1 (KxDL motif containing 1)
- IDH3A (isocitrate dehydrogenase (NAD(+)) 3 catalytic subunit alpha)
- COX7A2 (cytochrome c oxidase subunit 7A2)
- HTR5A (5-hydroxytryptamine receptor 5A)
- CD80 (CD80 molecule)
- ATP5F1D (ATP synthase F1 subunit delta)
- CACNA1I (calcium voltage-gated channel subunit alpha1 I)
- KDELR2 (KDEL endoplasmic reticulum protein retention receptor 2)

Gene set: CPC019 HA1E 6H-BRD-K74155249-10.0
